# BRD-K68007270_-666_HEPG2_6.0_h_10.0_um

Organism: Homo sapiens
Source: Harmonizome dataset LINCS L1000 CMAP Signatures of Differentially Expressed Genes for Small Molecules
Set type: small molecule perturbation
Association: gene-small molecule associations by differential expression of gene following small molecule perturbation
Measurement: gene expression by L1000 assay

Increased expression (66):
1060P11.3, ACOX2, ARG2, ARL4C, ARMCX2, CCL5, CD99, CDK19, CEP15, CFB, CPB1, CRABP1, CRABP2, CTSK, CYP1B1, DDIT4, EFHD1, ESR1, FADS2, FTH1, GAS1, GLRX, GUSBP3, HERPUD1, HLA-DQA1,
HMGCR, HMGCS1, HSPA13, IGFBP5, IQGAP1, ITGA4, JCHAIN, KMO, LGALS1, LPAR6, MAPT, MSMO1, NELL2, NGRN, NKG7, NUPR1, OLFML3, PAPSS2, PDCD4, PFKM, PLXNC1, PNMA8A, PROM1, PSIP1, PTN,
RETREG1, RGS10, SCD, SCGB1D2, SCGB2A1, SCGB2A2, SEC63, SERINC5, SLC75A1, SQLE, STON1, TCF7L1, TRIM2, TRPS1, TWIST1, VTCN1

Decreased expression (28):
PRMT1, CDC25A, LRPAP1, IL6R, MAGEA1, MYCBP, MAGEA3, CTSC, NUP85, FOSL1, CD1E, THBS1, FABP5, GPC3, TENT5A, PCOLCE2, ITPR3, AQP3, ALDH1A2, STK39, TGFBR2, SPINK1, MAGEA12, DKK1, GRWD1,
AKR7A2, MAGEA6, TCN1
